Change Thp-1 Hsv-1Ul37Wt Hsv-1Ul37C819S GSE114966 2
Homo sapiens, Enrichr library RNAseq Automatic GEO Signatures Human

Study: GSE114966
Set type: genes differentially expressed between conditions of a GEO RNA-seq study

Up-regulated or higher (250):
CYBB, DYNLT1, APOL2, DLL4, GADD45B, EPB41L3, ME1, DDX60, FCGR1BP, EHD1, KCNJ2, PLEKHA4, NFKB2, CDKN1A, CD40, PARP10, PDGFA, DRAM1, CIMAP1B, NLRC5, PIK3AP1, CNP, IKBKE, ACSL1, IFITM1,
IRF7, LY6E, IRF1, EPSTI1, SRC, PLEKHO1, PHF11, LYN, FERMT3, HIVEP2, PTGER4, DUSP6, ICAM1, JUNB, OGFR, EXOSC9, BIRC3, ALAS1, TAP2, IFI44L, THBD, PIM3, IL7R, TNFSF13B, LACC1,
ZC3H12A, CCNL1, MSC, OPTN, ADAR, GBP1, SLFN5, NFKBIZ, GTPBP1, TRIM69, TNK2, HERC6, PLAUR, KYNU, OASL, TRIM5, PNPT1, USP18, ZNF107, AHR, CYP1B1, PIM1, PPP1R15A, DDX60L, SAMD9L,
IL4I1, IL10RA, CHMP5, NFKBIE, LGALS3BP, ZCCHC2, NCOA7, PARP14, FGL2, LRG1, ATP10A, SLAMF8, IGFBP3, CSRNP1, SP110, PARP12, TRIM21, NAMPT, MOB3C, GCH1, LAP3, IFI6, MYD88, HCK, FTH1,
CHST2, IL1B, STAT2, IFITM3, TDO2, ISG15, STAT1, IL1RN, OAS1, MAFB, RUNX3, ZFP36, TNFAIP2, CASP7, UBA7, CMPK2, NCF1C, IFI44, GAS7, GBP5, OAS2, RGL1, WARS1, SOD2, IFNGR2,
IFIT1, APOL6, TRIM56, RAB8B, PAX5, MX2, CD83, TRIM22, DHX58, TNFSF10, GPR132, RTP4, IRF2, BATF2, GRINA, BST2, JUN, IFI27, XAF1, NCF1, EIF2AK2, SP100, TRAFD1, SHISA5, KIAA0040,
RIGI, N4BP1, THEMIS2, RBM43, PML, HMOX1, RELB, APOBEC3G, FGD2, NFE2L3, ATF5, RGS16, RNF213, BLZF1, ARHGAP31, CMTR1, RSAD2, CCR1, IFIH1, RNF19B, SHFL, NFKBIA, NFKB1, MARCKS, CYLD,
IFIT3, HERC5, DLL1, POU2F2, DAPP1, PNKD, TAGAP, ANKRD33B, CXCL10, TYMP, SAT1, PSTPIP2, PPM1K, C3, MLKL, PHACTR4, SAMSN1, IFIT5, TOR1B, PARP9, SDC4, SERPINE2, PLEK, SLC43A2, UBE2L6,
APOL1, BTG2, HLA-E, SDCBP, TIFAB, SIGLEC1, MX1, HELZ2, AXL, TMEM138, TNF, TNFAIP3, CD44, MYO1G, PLSCR1, S100A9, MUC1, TAP1, PRDM1, VEGFA, BCL3, GBP3, FEZ1, ISG20, RAB7B,
IFIT2, IFI35, CYB561A3, IFI16, SAMD9, SLC2A6, TRIM25, DTX3L, SGK1, NT5C3A, LGALS9, ZNFX1, LACTB, PTX3, REC8, ZMIZ2, GBP2, SQSTM1, CCL2, GBP4, CXCL8, CPM, TNIP1, OAS3, CSF2RB

Down-regulated or lower (249):
ABCA2, ABHD15, ACACB, ADAM15, ADGRA2, ADGRL1, ADISSP, AGO4, AKAP1, ALAD, ALDH3B1, ANKZF1, ASPNAT, ATG16L2, ATP8B3, B3GNT7, BAHCC1, BCL2, BDH1, BIK, BMP8B, BRD3, BRI3BP, BTBD2, BTBD8,
C16orf54, CA2, CACNA2D3, CAD, CAT, CBFA2T3, CD1D, CDCA7, CDCA7L, CDK20, CIDEB, CLCN7, CLTCL1, COL8A2, COLGALT1, COQ8A, CORO2A, CPT1A, CSPG4, CXCR2, CXCR4, DEF6, DEPTOR, DGKD, DOP1B,
DUSP7, EHMT2, EIF4B, EIF4EBP1, ERLIN1, FAM117B, FAM216A, FAM78A, FBP1, FES, FOXK1, FOXRED2, GFI1, GIGYF1, GIT1, GLO1, GMCL1, GOLGA8N, GPATCH11, GPD1L, GRAMD4, GRK2, GSE1, HAL, HEYL,
HGSNAT, HOMER3, HPS4, IDH1, IMPA2, IMPDH1, IMPDH2, INSR, IRAG2, IRAK1BP1, IRF8, IRX3, JADE1, JCAD, KBTBD11, KCNAB2, KIAA0930, KLHDC3, KLHL30, LAMP5, LILRA2, LIX1L, LPCAT1, LPCAT4, LRRC45,
LTA4H, LYL1, MAP4K1, MAZ, MEF2D, MEIOB, MFNG, MICAL1, MID1IP1, MIS18BP1, MLXIP, MS4A3, MTARC1, MTSS2, MUM1, MXD4, MXI1, MYADM, MYB, MYC, MYO18A, NCS1, NHERF1, NR2F6, NTSR1,
NUDT16L1, NUDT7, OAF, OBSCN, ONECUT2, OSBPL5, OXCT2, P2RY2, P2RY8, PADI2, PALD1, PATZ1, PBXIP1, PCYOX1, PCYT2, PDCD4, PHACTR3, PHF7, PHGDH, PINK1, PLB1, PLCB2, PLD4, PLPPR3, PODXL2,
POU4F2, PPM1H, PPP1R27, PPP1R3G, PREB, PRR12, PRRG4, PSAT1, PTGR3, PTPN18, PTPN22, PYCR1, PYGL, QPRT, RAB3D, RAB44, RASGRP2, RCAN3, RET, RETREG2, RFLNB, RGS14, RHOBTB2, RIMS3, RITA1,
RNF44, RNH1, RNPEPL1, RPS6KA4, RXRA, SAPCD2, SCD, SCRIB, SCUBE1, SEMA3G, SEPTIN5, SERPINB10, SERPINB2, SERPINB8, SESN3, SETDB2, SFXN3, SIMC1, SIRPB1, SKI, SLAIN1, SLC19A1, SLC22A15, SLC25A10, SLC29A1,
SLC38A12, SLC40A1, SLC43A1, SMARCA2, SOX12, SSH3, ST3GAL3, STAR, STEAP3, STRBP, TARBP1, TCF23, TCF3, TCFL5, TEC, TESMIN, TGM5, THBS4, THRA, TIMP2, TLE1, TMC8, TNFSF14, TREM2, TRERF1,
TRIM65, TSPAN32, TTC7A, TTLL12, UAP1L1, UBTF, UCK2, UCP2, UHRF2, VLDLR, WDR91, WNT7B, ZBTB18, ZBTB44, ZFP69, ZFTRAF1, ZMYM3, ZNF318, ZNF395, ZNF589, ZNF670, ZNF692, ZNF701, ZNF850
